Gene list: CPC006 NCIH1836 6H-vorinostat-10.0
Species: Homo sapiens
Database: Enrichr library LINCS L1000 Chem Pert
Set type: genes differentially expressed after treatment with a drug or compound
Resource: https://clue.io/

Up-regulated or higher (86):
- APEH (acylaminoacyl-peptide hydrolase)
- APBA1 (amyloid beta precursor protein binding family A member 1)
- ALMS1 (ALMS1 centrosome and basal body associated protein)
- INHBE (inhibin subunit beta E)
- TAFAZZIN (tafazzin, phospholipid-lysophospholipid transacylase)
- MAP3K4 (mitogen-activated protein kinase kinase kinase 4)
- MEIS3P1 (Meis homeobox 3 pseudogene 1)
- LETM1 (leucine zipper and EF-hand containing transmembrane protein 1)
- CDK10 (cyclin dependent kinase 10)
- EFCAB11 (EF-hand calcium binding domain 11)
- IGFBP1 (insulin like growth factor binding protein 1)
- ZSCAN12 (zinc finger and SCAN domain containing 12)
- GADD45A (growth arrest and DNA damage inducible alpha)
- CEP85 (centrosomal protein 85)
- ZRSR2 (zinc finger CCCH-type, RNA binding motif and serine/arginine rich 2)
- EPHA3 (EPH receptor A3)
- POU3F2 (POU class 3 homeobox 2)
- ABCA6 (ATP binding cassette subfamily A member 6)
- ALG12 (ALG12 alpha-1,6-mannosyltransferase)
- MELK (maternal embryonic leucine zipper kinase)
- PAGR1 (PAXIP1 associated glutamate rich protein 1)
- DR1 (down-regulator of transcription 1)
- TEX41 (testis expressed 41)
- NEU2 (neuraminidase 2)
- MTMR7 (myotubularin related protein 7)
- CEP170 (centrosomal protein 170)
- HBB (hemoglobin subunit beta)
- ABCA5 (ATP binding cassette subfamily A member 5)
- CACNA1I (calcium voltage-gated channel subunit alpha1 I)
- C1orf35 (chromosome 1 open reading frame 35)
- ARIH1 (ariadne RBR E3 ubiquitin protein ligase 1)
- NQO2 (N-ribosyldihydronicotinamide:quinone dehydrogenase 2)
- ARHGAP33 (Rho GTPase activating protein 33)
- PRPF18 (pre-mRNA processing factor 18)
- ZNHIT2 (zinc finger HIT-type containing 2)
- ZNHIT6 (zinc finger HIT-type containing 6)
- RAB3GAP2 (RAB3 GTPase activating non-catalytic protein subunit 2)
- FOXC2 (forkhead box C2)
- GFAP (glial fibrillary acidic protein)
- COCH (cochlin)
- ZNF93 (zinc finger protein 93)
- DDX31 (DEAD-box helicase 31)
- ZYX (zyxin)
- ATP5MJ (ATP synthase membrane subunit j)
- TCP11L1 (t-complex 11 like 1)
- CTSE (cathepsin E)
- WASHC3 (WASH complex subunit 3)
- IDH3B (isocitrate dehydrogenase (NAD(+)) 3 non-catalytic subunit beta)
- NBR1 (NBR1 autophagy cargo receptor)
- KHDRBS3 (KH RNA binding domain containing, signal transduction associated 3)
- PAX8 (paired box 8)
- STUM (stum, mechanosensory transduction mediator homolog)
- NPRL2 (NPR2 like, GATOR1 complex subunit)
- COPZ1 (coat protein complex I subunit zeta 1)
- GNG5 (G protein subunit gamma 5)
- QKI (QKI, KH domain containing RNA binding)
- C1QA (complement C1q A chain)
- IFT122 (intraflagellar transport 122)
- EPS8L1 (EPS8 signaling adaptor L1)
- PRCP (prolylcarboxypeptidase)
- DMWD (DM1 locus, WD repeat containing)
- ZNF783 (zinc finger protein 783)
- BBIP1 (BBSome interacting protein 1)
- CALCRL (calcitonin receptor like receptor)
- TAF7L (TATA-box binding protein associated factor 7 like)
- MT1G (metallothionein 1G)
- SHTN1 (shootin 1)
- C1QB (complement C1q B chain)
- CNOT7 (CCR4-NOT transcription complex subunit 7)
- KIAA0753 (KIAA0753)
- ASMT (acetylserotonin O-methyltransferase)
- EPOR (erythropoietin receptor)
- TJP1 (tight junction protein 1)
- NCR3 (natural cytotoxicity triggering receptor 3)
- ARHGAP19 (Rho GTPase activating protein 19)
- ARHGAP22 (Rho GTPase activating protein 22)
- BMP10 (bone morphogenetic protein 10)
- IKBKB (inhibitor of nuclear factor kappa B kinase subunit beta)
- MAP2K2 (mitogen-activated protein kinase kinase 2)
- DNMT3L (DNA methyltransferase 3 like)
- ZPBP (zona pellucida binding protein)
- CPN2 (carboxypeptidase N subunit 2)
- ATXN2L (ataxin 2 like)
- BMP15 (bone morphogenetic protein 15)
- ALDH7A1 (aldehyde dehydrogenase 7 family member A1)
- C11orf71 (chromosome 11 open reading frame 71)

Down-regulated or lower (84):
AASDHPPT, ABHD2, ABL2, ADRB2, AP1M2, APOBEC3G, ARID5B, ARIH2, ARL3, ASIC3, ASXL2, ATP6V1D, ATRX, AZGP1P1, BBS4, BGN, BLK, CAPN1, CAPZA2, CASP3, CCHCR1, CD40, CDADC1, CDC14A, CDC23,
CROCC, CTNND1, CUL9, CYP2D6, DCAF6, DDX17, DEGS1, DMAC2L, DMP1, DNAI2, DNAJC4, DNASE1L1, DPYD, EBAG9, EIF4A1, EIF4EBP1, ELF5, EXO5, FBLN5, FLJ11292, FLJ13224, FLRT2, G6PC2, GAPDH, GAS2,
GNPDA1, H2BC12, HEBP1, HEG1, HIKESHI, HLF, HLTF, HMG20B, IDUA, IFNGR1, IGF2BP2, IKBKE, ILRUN, JMJD6, KRT5, LHX2, LST1, METRN, NUDT21, OGT, OXA1L, PRB1, PTGER4, PUM2, RAB21,
RAB3GAP1, RBMX, RFX5, TATDN2, TGFBR2, TIMM17B, TOP2A, TSPAN4, XYLB
